# CPC006 MCF7 6H-thioridazine hydrochloride-10.0

Organism: Homo sapiens
Source: Enrichr library LINCS L1000 Chem Pert
Set type: genes differentially expressed after treatment with a drug or compound
Resource: https://clue.io/

Up-regulated or higher (58):
- GYG2 (glycogenin 2)
- NCR3 (natural cytotoxicity triggering receptor 3)
- CARMIL1 (capping protein regulator and myosin 1 linker 1)
- FGFR3 (fibroblast growth factor receptor 3)
- CHRDL1 (chordin like 1)
- BHLHE40 (basic helix-loop-helix family member e40)
- SPP1 (secreted phosphoprotein 1)
- CYP2R1 (cytochrome P450 family 2 subfamily R member 1)
- CPD (carboxypeptidase D)
- CUL4A (cullin 4A)
- CLTA (clathrin light chain A)
- MEIS3P1 (Meis homeobox 3 pseudogene 1)
- DSG2 (desmoglein 2)
- MT1G (metallothionein 1G)
- CCHCR1 (coiled-coil alpha-helical rod protein 1)
- CCL25 (C-C motif chemokine ligand 25)
- CLASP2 (cytoplasmic linker associated protein 2)
- HLTF (helicase like transcription factor)
- ARID4B (AT-rich interaction domain 4B)
- CD209 (CD209 molecule)
- PRAF2 (PRA1 domain family member 2)
- IDH2 (isocitrate dehydrogenase (NADP(+)) 2)
- FRS2 (fibroblast growth factor receptor substrate 2)
- CEP72 (centrosomal protein 72)
- CBLL1 (Cbl proto-oncogene like 1)
- DLGAP4 (DLG associated protein 4)
- NBR1 (NBR1 autophagy cargo receptor)
- BATF (basic leucine zipper ATF-like transcription factor)
- NALF2 (NALCN channel auxiliary factor 2)
- ISYNA1 (inositol-3-phosphate synthase 1)
- CDC20 (cell division cycle 20)
- COL1A1 (collagen type I alpha 1 chain)
- AHCYL2 (adenosylhomocysteinase like 2)
- KBTBD2 (kelch repeat and BTB domain containing 2)
- FBXO11 (F-box protein 11)
- CLCNKB (chloride voltage-gated channel Kb)
- ADCY9 (adenylate cyclase 9)
- TMED10 (transmembrane p24 trafficking protein 10)
- ST8SIA3 (ST8 alpha-N-acetyl-neuraminide alpha-2,8-sialyltransferase 3)
- ABI2 (abl interactor 2)
- CEP76 (centrosomal protein 76)
- KAZN (kazrin, periplakin interacting protein)
- C2CD5 (C2 calcium dependent domain containing 5)
- HFE (homeostatic iron regulator)
- ELP4 (elongator acetyltransferase complex subunit 4)
- TRIM13 (tripartite motif containing 13)
- IL21R (interleukin 21 receptor)
- GNB5 (G protein subunit beta 5)
- KLF3-AS1 (KLF3 antisense RNA 1)
- ADH5 (alcohol dehydrogenase 5 (class III), chi polypeptide)
- LSM14A (LSM14A mRNA processing body assembly factor)
- AOX1 (aldehyde oxidase 1)
- H2BC8 (H2B clustered histone 8)
- ZNF132 (zinc finger protein 132)
- ASRGL1 (asparaginase and isoaspartyl peptidase 1)
- NOTCH1 (notch receptor 1)
- CBFA2T2 (CBFA2/RUNX1 partner transcriptional co-repressor 2)
- GULP1 (GULP PTB domain containing engulfment adaptor 1)

Down-regulated or lower (13):
ICAM3, ZNF83, ELOC, CABIN1, NUDT21, FKBP4, GSS, TACC2, PAGR1, LPGAT1, CCKBR, ST3GAL5, CAMK2A
